Roflumilast-17 mg/kg in CMC-Rat-Liver-1d
Rattus norvegicus, Enrichr library DrugMatrix

Set type: genes differentially expressed in rat or human cells and tissues after a compound
Resource: https://ntp.niehs.nih.gov/drugmatrix/

Up-regulated or higher (300):
Ca3, Amacr, Lcat, Vtn, Tcp1, Fxyd2, Sdc2, Fabp1, Hacl1, LOC366772, Jade1, Hand1, Cyp51, Plac8, Rraga, Lars1, Fgb, Pdia4, Echs1, Prdx1, Atf3, Orm1, Pts, Slc25a3, Pcyt1a,
Insig2, Akap8l, Tmed10, Cox5a, Inmt, Cept1, Lipc, Cyp2c6, Maob, Sult1e1, Slc10a1, Lamp2, Cd302, Rps8, Col4a1, Dnajc3, C1qa, Grn, Retsat, Egr1, Ang, Sigmar1, Htra1, Mgst1, Unc5a,
Dhtkd1, Crem, C1qb, Eci3, Rdh11, Psmd11, Btg2, Ugt2b15, Cltc, Ndufa3, Anp32a, Apoa5, Cd53, Slpi, Ephx1, Canx, Cd14, Ier2, Clu, Csrp1, Cth, Zfp36l1, Klkb1, Acsl1, Zfp36,
Depp1, Dusp2, Lyve1, Cdo1, Rhoa, Jup, A2m, Bach1, Papss2, Hectd1, C9, C3, Serpina3m, Idi1, Hmgcr, RGD1564906, Ssr3, Selenoi, Aif1, Upb1, Cyp2c22, Ces1c, Dhrs3, Adra2b, C1s,
Asgr2, Ebp, Lypla1, Tram1, Sc5d, Tat, Os9, Atad1, Slc25a25, Pabir1, Bhlhe40, Mvd, Pnrc1, Kmt2b, Thada, Ctsc, Hsd17b12, Fah, Pdk2, Dhrs1, Clcn1, G3bp2, G6pd, Gstm1, Copg1,
Ap2m1, Atp5mc2, Fetub, Ppp1r3c, Nedd4l, Tsc22d1, Tyrobp, Ctsl, Mgat3, RGD1565889, RT1-Da, Clec4f, Tuba1b, Tmem97, Tpsb2, Fcgr3a, Alad, Kat2b, Ctss, Cxcl1, Nqo1, Hp, Kctd6, Sft2d2, Nop10,
Cfi, Litaf, Slc22a18, H1f0, Reln, Pigr, Itgb1, Cdh1, Cd74, Txnip, Sypl1, Slc40a1, Serpind1, Psma1, Agt, Nsdhl, C4bpb, Rfc1, Pdlim1, Cul3, G6pc1, Csad, Cebpa, Srsf5, Apoc1,
Psmg1, Gpnmb, Rpl29, LOC302085, Ppm1a, Ywhag, Cyp2a2, Abcb11, Mtpn, LOC100910973, Fos, Adh4, Id2, Chka, Irf1, Icam1, Slc7a9, Tmem50a, Aadat, Jun, SULT1C1, F10, Hao2, Rnase4, Stmp1,
Itih3, UGT1A6, Npm1, Plk2, Fads1, Rad23b, Apcs, Apoa2, Slc38a2, Chpt1, Ccdc47, Slc27a2, Cdip1, Psmb9, Gdi2, Rnasek, Osgin1, Hmgcs1, Slco2b1, Fabp7, Rdh16, Lyplal1, Cyp2j3, Acox1, Ceacam1,
Cyb5a, Ece1, Abcc2, Cpeb4, Enpp3, Ergic1, RT1-DMb, Hmga2, Atp6ap2, Fmo5, Tacr1, Srd5a2, Kynu, Slc2a2, Alb, Tpt1, Dusp7, Gstt3, Pon1, Cpq, Lrp1, Sparc, Slc19a2, Slco1a1, Smpdl3a,
Hsd17b6, Rpl39, Pgrmc1, Gucy1b2, Tmbim6, Rpl6, Serping1, Gsap, Dpyd, Nr0b2, Plg, Tmed9, Asgr1, Cyp4f6, Ccl5, Cyp2c11, Reep6, Dnase1l3, LOC690768, Stat1, Ccl6, Ly86, RGD1565157, Acox2, Isyna1,
Rapgef4, Msmo1, Emc3, Ets2, Azgp1, Mif, Stradb, Araf, Psmc1, Acta2, Aldh6a1, Fbp1, Pmvk, Gsta2, Sub1, Arg1, Gk, Junb, C4bpa, Slc38a3, Scarb1, LOC498277, Naa60, Cyp1a2, Fkbp1a

Down-regulated or lower (300):
Ubl3, Atp5f1d, Tmem223, Acaa2, Itih4, Adprs, Lman1, Nr1h3, Ndufb5, Prl3a1, Gls2, Pccb, Psmb10, Pnp, Rpl10a, Ppa1, Mpc1, Kdelr2, Pgcka1, Egfr, Tubb4b, Pon2, Plpp3, Gamt, Gfm1,
Fahd2a, Glod5, Mtarc2, As3mt, Sdhb, Ttc19, Banf1, Adi1, Cela1, Pxmp2, Bcap31, Lage3, Faap24, Mxd4, Dynlt3, Selenof, Thap3, Hrg, Dpys, Apoe, Iah1, Chchd3, Hadh, Cisd1, Klf15,
Uba2, Aldh3a2, Mrps24, Timm10, Mbl1, Vdac3, Pemt, Hspe1, Adh1c, Serpina3c, Mrpl28, Chst10, Decr1, Pcca, Aifm1, Puf60, Ndufb8, Bsg, Rps19, Ssr2, Pex5, Echdc2, Rps10, Tmt1a, Ivd,
Ahcy, Pkig, Hspa5, Gnmt, Srd5a1, Pitpnb, Capn15, Glul, Acadvl, Dlc1, Dgat2, Ddx6, Ftcd, Prdx4, Mrps7, Acy1, Tmem14c, Churc1, Cyp7a1, Gpn1, Urah, Rexo2, Ndufs7, Dalrd3, Rps11,
Sdhd, Mgmt, Scn4a, Mrfap1, Adss2, Selenbp1, Clk4, Slc22a1, Cox7b, Sptbn1, Slc25a30, Amfr, Serp1, Furin, Gbe1, Ethe1, Chmp5, Mrpl52, Stmn1, Pecr, Rbis, Wsb2, Bckdhb, Nit2, Cope,
Pgk1, Hnrnpm, Tmed7, Perp, Nubp1, Mtarc1, Snrnp25, Samm50, Pdia3, Smim14, Cmpk1, Tmpo, Raly, Pgam1, Nme3, Rab5if, Nptxr, Glyatl2, Timm13, Ddc, Tbca, Rida, Dcxr, Mat1a, G0s2,
Akt1, Rbp1, Micos10, Bkgd, Rarres2, Sumo3, Gda, Adtrp, Prodh1, Haao, Sccpdh, Ldhal1, Tmem205, Anp32e, Ssna1, Grhpr, Nt5e, Adora3, Nrep, Akr1c14, Popdc2, Pop5, Pfdn5, Ndufv2, Atp5mc1,
Rnf130, Cbs, Cxxc5, Rpl12, Pbld1, Mrpl16, Esd, Mogs, Use1, Acadm, Bola1, Gsta3, Sult2a1, Ccnl1, Baat, Rps17, Rps20, HSD3B, Grpel1, Acat1, Ndufa5, Snx3, Ibsp, Spp2, Mmp2,
Mpdu1, Mpnd, Prodh2, Smco4, Zfand6, Zdhhc16, Rpl23, Cyp2e1, Alcam, Cops6, Pacc1, Aadac, Manf, Fth1, Immt, St3gal6, Comt, Naxd, Cp, Dus1l, Sert1, Nme2, Tmem256, Eif5, Hmgn1,
Gnpnat1, Clpx, Psma4, Txn1, Lamtor2, Psmb7, Snw1, Akr1d1, Mcee, Pah, Pklr, Ei24, Arhgef19, Aox1, Bri3, Gc, Inhbe, Mal2, Avpr1a, Cmbl, Prelid1, Scp2, Lias, Shfl, Ccdc126,
Auh, Nlgn2, Itpa, Rpl32, Atp5f1c, Dynll2, Suclg1, Atp5po, Sar1b, Serpina11, Ldha, Rps6, Gclc, C13h1orf115, Macrod1, Timm8a1, Rpl10, Atp5mc3, Polg2, Ghdc, Creg1, RGD1561181, C18h18orf32, Plpbp, Hspa8,
Crot, Cpt1a, Bcas2, Ssx2ip, Selenop, Txndc15, Apoa1, Phb2, Stac3, Cpb2, Creld2, Ciapin1, Park7, Tmem134, Tsku, Prph, Mrpl53, Gchfr, Stard10, Kcne2, Hikeshi, Cops9, Mrps33, Gmppa, Pef1
